BRD-K18726304_-666_HA1E_6.0_h_10.0_um
Homo sapiens, Harmonizome dataset LINCS L1000 CMAP Signatures of Differentially Expressed Genes for Small Molecules

Set type: small molecule perturbation
Association: gene-small molecule associations by differential expression of gene following small molecule perturbation
Measurement: gene expression by L1000 assay

Increased expression (75):
LPAR2, MYB, ASPN, COL3A1, THBS2, PERP, NID1, ITM2A, VAV3, CCND2, P4HA1, KIAA0930, RGS16, STX3, MAOB, S100A8, FEZ1, ENTPD1, CPM, RPS6KA1, TCF4, CLU, NCF2, CA2, FCGR2A,
CXCL10, GRB10, GSTZ1, APLP2, KLF11, KRT5, EZH2, RBM8A, RAB31, TXNIP, TPSAB1, YTHDF1, CSNK2A2, TFAP2C, ATF5, TIMP1, EMX2, CHIC2, RAB25, MYO6, RNF19B, ANKRD10, AQP3, NXN, CILP,
GATA2, GLUL, ZFP36, 1060P11.3, TMEM158, HSPA1A, CA12, PELI1, IRS2, S100A9, ATF3, SPRY1, BTG2, COL1A1, OSR2, GALC, MMP12, SERPING1, RETREG1, DCN, DUSP6, COL11A1, CHI3L1, BAMBI, RPS6KA5

Decreased expression (57):
- AHNAK (AHNAK nucleoprotein)
- AKR1B1 (aldo-keto reductase family 1 member B)
- ALDOB (aldolase, fructose-bisphosphate B)
- ANK2 (ankyrin 2)
- ANPEP (alanyl aminopeptidase, membrane)
- BEX3 (brain expressed X-linked 3)
- BIN1 (bridging integrator 1)
- C7 (complement C7)
- CALB1 (calbindin 1)
- CAST (calpastatin)
- CCNA2 (cyclin A2)
- CCND1 (cyclin D1)
- CD24 (CD24 molecule)
- CHMP6 (charged multivesicular body protein 6)
- CXCL12 (C-X-C motif chemokine ligand 12)
- CXCL8 (C-X-C motif chemokine ligand 8)
- DCK (deoxycytidine kinase)
- DDX10 (DEAD-box helicase 10)
- EGFR (epidermal growth factor receptor)
- ETS1 (ETS proto-oncogene 1, transcription factor)
- F3 (coagulation factor III, tissue factor)
- FOSL1 (FOS like 1, AP-1 transcription factor subunit)
- FPGS (folylpolyglutamate synthase)
- FUS (FUS DNA/RNA binding protein)
- GABPB1 (GA binding protein transcription factor subunit beta 1)
- GLIPR1 (GLI pathogenesis related 1)
- HMOX1 (heme oxygenase 1)
- HOXA5 (homeobox A5)
- IMPDH2 (inosine monophosphate dehydrogenase 2)
- LGALS3BP (galectin 3 binding protein)
- MATN2 (matrilin 2)
- MME (membrane metalloendopeptidase)
- MRPL15 (mitochondrial ribosomal protein L15)
- MRPS16 (mitochondrial ribosomal protein S16)
- MYC (MYC proto-oncogene, bHLH transcription factor)
- NEAT1 (nuclear paraspeckle assembly transcript 1)
- PEG10 (paternally expressed 10)
- PHLDA1 (pleckstrin homology like domain family A member 1)
- PIK3C2B (phosphatidylinositol-4-phosphate 3-kinase catalytic subunit type 2 beta)
- PLK1 (polo like kinase 1)
- PPBP (pro-platelet basic protein)
- PRKACB (protein kinase cAMP-activated catalytic subunit beta)
- PRSS2 (serine protease 2)
- PTX3 (pentraxin 3)
- PWP1 (PWP1 homolog, endonuclein)
- RPL22 (ribosomal protein L22)
- SKAP2 (src kinase associated phosphoprotein 2)
- SPINK1 (serine peptidase inhibitor Kazal type 1)
- STX1A (syntaxin 1A)
- TFF1 (trefoil factor 1)
- TIMM9 (translocase of inner mitochondrial membrane 9)
- TM4SF1 (transmembrane 4 L six family member 1)
- TXNDC9 (thioredoxin domain containing 9)
- TYRP1 (tyrosinase related protein 1)
- U2AF1 (U2 small nuclear RNA auxiliary factor 1)
- VCAM1 (vascular cell adhesion molecule 1)
- ZMIZ1 (zinc finger MIZ-type containing 1)
